Organism: Homo sapiens
Source: Enrichr library RNAseq Automatic GEO Signatures Human
Set type: genes differentially expressed between conditions of a GEO RNA-seq study

Up-regulated or higher (250):
ABCA10, ABCA8, ABHD4, AC005077.14, AC254944.1, ACBD3, ACBD5, ACTC1, ADGRG2, AL031664.1, AL513122.2, ALDOC, ANKRD12, AOX1, APH1B, ARB2A, ARFGEF3, ARHGAP19, ARID3B, ATG14, ATP11B, BCL11A, BHLHE41, BLOC1S5-TXNDC5, BLOC1S6,
BMP5, BNIP3, BNIP3L, BPNT2, C1QL1, CA5B, CA9, CACNA2D1, CADM1, CALD1, CCDC6, CCDC80, CCNG2, CCSER2, CD109, CD70, CDNF, CDRT4, CECR2, CERCAM, CHAC1, CHIC1, CHST7, CLDN12, CLEC2B,
CLK1, COL4A3, COL4A4, COL4A6, CREB3L2, CTD-2550O8.5, CUTC, CXCR5, DDIT3, DDX50, DIPK2A, DKK3, DLL1, DNAJC25, DYNAP, EFNA1, EGLN1, ENO2, ENO3, ERO1A, ETNK1, FAM110C, FAM162A, FAM3C, FAM3C2P,
FERP1, FIBCD1, FKBP14, FLCN, FOLR1, FOS, FRMPD4, GBE1, GCNT3, GLS, GOLGA8R, GRIK2, HDAC5, HDAC6, HYCC1, IBA57, ID2, IGFL1P1, INTS6L, IPMK, ITPR1, KAT6B, KBTBD11-OT1, KCNG1, KDELR3,
KDM3A, KIR2DL5A, KLHL24, KLHL28, LA16C-306E5.2, LAMB3, LINC03040, LMAN1, LMBRD2, LNPK, LOXL2, LRIF1, LYSMD3, MAST4, MBOAT2, MIB1, MIGA1, MINDY2, MOSPD1, MSANTD3, MVD, MYSM1, NECTIN3, NEGR1, NIBAN1,
NOL3, NPC2, NPFFR2, NPHP3, ORAI3, OSCAR, P2RY11, P2RY6, P4HA1, PALM2AKAP2, PAM, PBX3, PDE2A, PDE4B, PDGFC, PHEX, PJA2, PLAT, PLOD1, PLOD2, PPP1R15A, PPP1R2, PPP1R3B, PPP1R3C, PPP3CB,
PSD3, PSG9, PTH1R, PTPRR, PYGL, QPCTL, QSOX1, RAI14, REEP3, RELT, RGPD5, RHEBP1, RIOK3, RLF, RNASE4, RNF141, RP11-213G2.1, RP11-235E17.2, RP11-347C12.1, RP3-382I10.7, RP4-583P15.14, RPLP1P6, RRM2B, RTKN2, RTN4RL2,
SALL4, SAMD8, SCN4B, SDC2, SEC24A, SEC61G, SEMA7A, SENP3-EIF4A1, SENP8, SERPINB7, SH3KBP1, SLC17A5, SLC25A36, SLC2A5, SLC43A1, SLC43A3, SLC50A1, SLC6A8, SLCO2A1, SMG1P2, SMIM14, SNX13, SNX25, SP4, SPAG4,
SPOCK2, SPRYD7, SPX, STAM2, SUCO, SUMF1, SV2B, SVIL, TCAIM, TESMIN, TET1, TGFBR1, TICAM2, TMEM167B, TMEM178B, TMEM263, TMEM45A, TMEM65, TMF1, TMPRSS4, TNFSF9, TP53INP2, TP63, TRABD2B, TRIM23,
TRIM46, TRIQK, TRPC1, TSHZ2, TSPAN13, TSPAN5, TSPAN8, UAP1L1, UBTD1, USP6, VAMP4, VEGFA, WBP2, WIPI1, WNT7A, WSB1, ZBTB41, ZC3H6, ZCWPW1, ZMYM6, ZNF160, ZNF185, ZNF25, ZNF292, ZNF503

Down-regulated or lower (250):
ABCD1, AC007192.4, AC008522.1, AC027682.1, AC127070.1, ACOT7, ADAMTS7P3, ADCY3, ADD3, ADGRL1, AGFG2, AL589743.1, ALPG, AMER1, ANXA2R, ANXA8L1, APEX2, APOL3, APOL6, AQP2, AQP3, AQP5, ASZ1, BCO2, BCS1L,
BDH1, BST2, BTC, BTN3A3, C3, C4BPA, CAVIN2, CCDC177, CCR3, CD7, CDC42EP2, CDH24, CEMP1, CENPS-CORT, CFH, CHRFAM7A, CITED4, CMC2, COPS7B, CPM, CPNE7, CTC-295J13.3, CTD-2521M24.13, CTD-3138B18.4, DCTPP1,
DEFB1, DENND2D, DHRS1, DNAH3, DNAJA1, DSP, DUXAP8, DUXAP9, EDAR, EHF, EIF3CL, EPB41L3, EPPK1, ETNPPL, EVA1C, EXOSC4, FABP4, FANCA, FLAD1, FMR1, FRMD4B, FXYD3, FZD10, FZD4, GBP5,
GFOD1, GFUS, GGT2P, GPR20, GSTK1, GTF2H2B, GYG1, H2AC6, H2BC12, H2BC12L, H2BC17, H2BC19P, H3C14, H3C15, H4C15, H4C9, HERC6, HEXIM1, HMOX2, HNRNPA1P33, HNRNPA3P6, HOXB13, HPGD, HRK, IFI35,
IFIT1, IFITM2, IL13RA2, IL17RE, IL18, IPO5P1, ISOC1, ITSN1, KATNB1, KCNK15, KCNK5, KCNMB3, KRT80, LA16C-431H6.6, LAP3, LGALS9, LILRB3, LINC03124, LRRN4CL, LSMEM1, MAGEA1, MAMLD1, MAOA, MAP2, MAP2K6,
MCTP2, MDK, MMP15, MON1A, MOV10, MT-ND1, MTND2P28, MTSS1, MUC2, MVB12B, MXRA8, NAALAD2, NADK, NDUFA7, NLRC5, NRSN1, NSUN5P2, NUP62CL, OAF, OAS1, OAS3, OGFR, PAPLN, PARP14, PARP9,
PASK, PCDHB11, PCDHB16, PCDHGA4, PCDHGA5, PCDHGB7, PDGFA, PGBD5, PHLDA2, PKDCC, PLIN4, PLXNA2, PLXND1, PNPLA2, POC1B-GALNT4, POLR2L, POP1, PPARGC1B, PSCA, PSMB10, PSMB9, PSMC1P1, PSME2, PTGS1, PXMP2,
RAET1G, RBMS2, REEP6, RHEBP2, RHPN1, RP11-123K3.4, RP11-141C7.2, RP11-15H20.8, RP11-163E9.2, RP11-298I3.5, RP11-458D21.5, RP11-468E2.2, RP11-529K1.3, RP13-582O9.6, RPS10-NUDT3, S100P, SAMHD1, SARM1, SDR16C5, SECTM1, SEMA6A, SERPINB2, SH3GL2, SHFL, SIX1,
SLC16A5, SLC25A28, SLC25A35, SLC25A41, SLC33A2, SLC43A2, SLC47A2, SLC4A11, SLC8A3, SLFN11, SOX5, SP110, SPACA6, SPINK13, SPINK5, SPIRE2, SPTBN2, SULT1A4, SYNPO2, TDRD7, TGIF2-RAB5IF, THAP7, THOP1, THTPA, TMEM140,
TMEM164, TNFSF12-TNFSF13, TNNC1, TOMM5, TRANK1, TRAPPC14, TRIM14, TRIM26, TRIM34, TRIM38, TRIM6-TRIM34, TRIM69, TRMT9B, TTC7A, TTLL6, VAX2, VIPR2, VTN, WDR4, WWC1, XXBAC-BPG181B23.6, ZC3H12D, ZDHHC23, ZFP91-CNTF, ZNFX1

Set: Facilitates Quantitative Pbx3 Regulated GSE71261 1
Study: GSE71261
